Gene list: CPC013 A375 6H-c8273-10.0
Species: Homo sapiens
Database: Enrichr library LINCS L1000 Chem Pert
Set type: genes differentially expressed after treatment with a drug or compound
Resource: https://clue.io/

Up-regulated or higher (54):
- ACSF2 (acyl-CoA synthetase family member 2)
- ADAM10 (ADAM metallopeptidase domain 10)
- ADAM28 (ADAM metallopeptidase domain 28)
- AGXT (alanine--glyoxylate aminotransferase)
- APOB (apolipoprotein B)
- APOE (apolipoprotein E)
- APPBP2 (amyloid beta precursor protein binding protein 2)
- ARHGAP12 (Rho GTPase activating protein 12)
- ATP6V0E1 (ATPase H+ transporting V0 subunit e1)
- B4GALT3 (beta-1,4-galactosyltransferase 3)
- BHLHE40 (basic helix-loop-helix family member e40)
- BTBD7 (BTB domain containing 7)
- CALM1 (calmodulin 1)
- CD40 (CD40 molecule)
- CD7 (CD7 molecule)
- CGGBP1 (CGG triplet repeat binding protein 1)
- CLN3 (CLN3 lysosomal/endosomal transmembrane protein, battenin)
- COX7A2 (cytochrome c oxidase subunit 7A2)
- COX7B (cytochrome c oxidase subunit 7B)
- CRBN (cereblon)
- DDR2 (discoidin domain receptor tyrosine kinase 2)
- DNMT1 (DNA methyltransferase 1)
- DST (dystonin)
- EPHA3 (EPH receptor A3)
- ERAP1 (endoplasmic reticulum aminopeptidase 1)
- FAM184A (family with sequence similarity 184 member A)
- FRMPD4 (FERM and PDZ domain containing 4)
- GAR1 (GAR1 ribonucleoprotein)
- GATA1 (GATA binding protein 1)
- GYS1 (glycogen synthase 1)
- HFE (homeostatic iron regulator)
- ITGA4 (integrin subunit alpha 4)
- JUN (Jun proto-oncogene, AP-1 transcription factor subunit)
- LSM14A (LSM14A mRNA processing body assembly factor)
- MAP2K2 (mitogen-activated protein kinase kinase 2)
- MARS1 (methionyl-tRNA synthetase 1)
- MRM1 (mitochondrial rRNA methyltransferase 1)
- NMT1 (N-myristoyltransferase 1)
- NPRL3 (NPR3 like, GATOR1 complex subunit)
- PIK3R3 (phosphoinositide-3-kinase regulatory subunit 3)
- PLPBP (pyridoxal phosphate binding protein)
- PRAF2 (PRA1 domain family member 2)
- PRDX3 (peroxiredoxin 3)
- PUS7L (pseudouridine synthase 7 like)
- SFRP1 (secreted frizzled related protein 1)
- SOS2 (SOS Ras/Rho guanine nucleotide exchange factor 2)
- STX1A (syntaxin 1A)
- TCERG1 (transcription elongation regulator 1)
- TMCO1 (transmembrane and coiled-coil domains 1)
- ZNF787 (zinc finger protein 787)
- ZNF79 (zinc finger protein 79)
- ZNHIT2 (zinc finger HIT-type containing 2)
- ZNHIT3 (zinc finger HIT-type containing 3)
- ZNHIT6 (zinc finger HIT-type containing 6)

Down-regulated or lower (31):
ABCG1, ADAMTS8, ADAP1, AFF1, APBB2, ASGR2, ATF7IP, ATP2B2, ATP6V0C, ATP6V1D, CALU, CAMLG, CAPN3, CCDC85C, DICER1, FAM234B, HLA-DMA, ITCH, ITGB3, KLK13, LINC01565, LRP3, MELK, MTERF3, NPBWR2,
NRG1, NUDT21, POP4, PRB1, SMNDC1, ZNF83
